Gene set: chlorhexidine-5403
Species: Homo sapiens
Database: Enrichr library Old CMAP
Set type: genes differentially expressed after treatment with a drug or compound
Resource: http://www.broadinstitute.org/cmap/

Up-regulated or higher (100):
- ADAMTS13 (ADAM metallopeptidase with thrombospondin type 1 motif 13)
- ADM (adrenomedullin)
- AFAP1 (actin filament associated protein 1)
- ARHGAP35 (Rho GTPase activating protein 35)
- ASPH (aspartate beta-hydroxylase)
- BCAT1 (branched chain amino acid transaminase 1)
- BCO1 (beta-carotene oxygenase 1)
- BICDL1 (BICD family like cargo adaptor 1)
- C1orf105 (chromosome 1 open reading frame 105)
- CACNA1I (calcium voltage-gated channel subunit alpha1 I)
- CCN1 (cellular communication network factor 1)
- CCPG1 (cell cycle progression 1)
- CD40 (CD40 molecule)
- CD6 (CD6 molecule)
- CD84 (CD84 molecule)
- CDC42 (cell division cycle 42)
- CEP164 (centrosomal protein 164)
- CEP41 (centrosomal protein 41)
- CHAC1 (ChaC glutathione specific gamma-glutamylcyclotransferase 1)
- CHRNA3 (cholinergic receptor nicotinic alpha 3 subunit)
- CLCN7 (Cl-/H+ antiporter 7)
- COQ7 (coenzyme Q7, hydroxylase)
- CREBBP (CREB binding lysine acetyltransferase)
- CRYM (crystallin mu)
- CYP2B7P (cytochrome P450 family 2 subfamily B member 7, pseudogene)
- DAPK2 (death associated protein kinase 2)
- DMPK (DM1 protein kinase)
- DMXL2 (Dmx like 2)
- DNAJA4 (DnaJ heat shock protein family (Hsp40) member A4)
- DOCK6 (dedicator of cytokinesis 6)
- EPHA3 (EPH receptor A3)
- FANCA (FA complementation group A)
- FLJ11292
- FMO5 (flavin containing dimethylaniline monoxygenase 5)
- FOXO4 (forkhead box O4)
- FSCN1 (fascin actin-bundling protein 1)
- GJA8 (gap junction protein alpha 8)
- GLS (glutaminase)
- GNRHR (gonadotropin releasing hormone receptor)
- HBB (hemoglobin subunit beta)
- HCAR3 (hydroxycarboxylic acid receptor 3)
- HERC5 (HECT and RLD domain containing E3 ubiquitin protein ligase 5)
- HES2 (hes family bHLH transcription factor 2)
- HIP1 (huntingtin interacting protein 1)
- HLA-DRB6 (major histocompatibility complex, class II, DR beta 6 (pseudogene))
- HSF1 (heat shock transcription factor 1)
- ICOSLG (inducible T cell costimulator ligand)
- IL11 (interleukin 11)
- IL5RA (interleukin 5 receptor subunit alpha)
- INHBE (inhibin subunit beta E)
- KANSL1L (KAT8 regulatory NSL complex subunit 1 like)
- KHDRBS3 (KH RNA binding domain containing, signal transduction associated 3)
- LARP7 (La ribonucleoprotein 7, transcriptional regulator)
- LRP12 (LDL receptor related protein 12)
- MAOB (monoamine oxidase B)
- MAST3 (microtubule associated serine/threonine kinase 3)
- MEFV (MEFV innate immunity regulator, pyrin)
- MET (MET proto-oncogene, receptor tyrosine kinase)
- MRTFA (myocardin related transcription factor A)
- MT1E (metallothionein 1E)
- MT1F (metallothionein 1F)
- MT1G (metallothionein 1G)
- MT1H (metallothionein 1H)
- MT1HL1 (metallothionein 1H like 1)
- MT1X (metallothionein 1X)
- MT2A (metallothionein 2A)
- MYH14 (myosin heavy chain 14)
- NMT1 (N-myristoyltransferase 1)
- PARD3 (par-3 family cell polarity regulator)
- PDIA2 (protein disulfide isomerase family A member 2)
- PDIA4 (protein disulfide isomerase family A member 4)
- PFKFB2 (6-phosphofructo-2-kinase/fructose-2,6-biphosphatase 2)
- PLK4 (polo like kinase 4)
- PML (PML nuclear body scaffold)
- POMT2 (protein O-mannosyltransferase 2)
- PPP1R37 (protein phosphatase 1 regulatory subunit 37)
- PTHLH (parathyroid hormone like hormone)
- PTK2B (protein tyrosine kinase 2 beta)
- RNF122 (ring finger protein 122)
- SFI1 (SFI1 centrin binding protein)
- SGCB (sarcoglycan beta)
- SHFL (shiftless antiviral inhibitor of ribosomal frameshifting)
- SLC30A1 (solute carrier family 30 member 1)
- SLC30A4 (solute carrier family 30 member 4)
- SLC5A3 (solute carrier family 5 member 3)
- SLC7A2 (solute carrier family 7 member 2)
- SNCG (synuclein gamma)
- SPINK1 (serine peptidase inhibitor Kazal type 1)
- SRCAP (Snf2 related CREBBP activator protein)
- SSTR4 (somatostatin receptor 4)
- STON1 (stonin 1)
- TAF1C (TATA-box binding protein associated factor, RNA polymerase I subunit C)
- THNSL2 (threonine synthase like 2)
- TMEM8B (transmembrane protein 8B)
- TPMT (thiopurine S-methyltransferase)
- TRAF3IP2 (TRAF3 interacting protein 2)
- TRPM2 (transient receptor potential cation channel subfamily M member 2)
- USP22 (ubiquitin specific peptidase 22)
- ZNF358 (zinc finger protein 358)
- ZNF76 (zinc finger protein 76)

Down-regulated or lower (100):
SPINK5, AEBP1, CHST11, ACTL8, CNNM1, NPM3, IFITM1, GJA9, H1-3, STEAP3, TRPV6, IL4R, ABCA12, SCAI, DGAT1, FBXO31, ZNF365, SRD5A3, NDOR1, TMEM53, IDI2-AS1, RNF39, ZBTB48, VASH2, H2BC4,
PDE12, CTSF, FBXL6, KCNMB4, YIF1B, PDK1, IGFBP6, ARL15, FLJ11710, CLIC2, TBX19, GIT1, CORT, AKR1B10, MYOZ3, TOP6BL, TRIM25, APLP1, TAP1, IGSF6, CAMK1, DNAJC28, IRF1, RASAL1, VPS39,
NHERF2, PTPRCAP, KLF2, MRPL44, DVL1, WFDC2, DNAH17, TBC1D19, HOXC5, LYPD1, TLR5, CHM, FOSL1, IFT70A, ARID3B, TAB1, PGPEP1, BRINP2, ELOA2, BST2, PCDHGB5, MFAP2, H3C2, EGFL7, ZNF254,
NACA2, NOL12, RPL23AP32, RNF43, UBQLN4, PRPH, SPAG4, TGFB1I1, NECTIN3, CD82, MED9, CCDC85C, LOC100286895, SETD1A, MAGOHB, VASH1, ZNF10, PADI2, IFI6, SND1-IT1, LOC202181, KCNF1, ATP8B2, ADAP2, ABHD14A
